Gene set: LJP009 A375 24H-ON-01910-3.33
Species: Homo sapiens
Database: Enrichr library LINCS L1000 Chem Pert
Set type: genes differentially expressed after treatment with a drug or compound
Resource: https://clue.io/

Up-regulated or higher (96):
ACTG2 ACTN1 ADRB2 ALCAM AMFR ARAP2 ARHGAP29 ATF3 BIRC3 CASP2 CCDC86 CCN1 CCND1 CDC25A CERS6 CSF2RB CYBB CYLD DDAH1 DUSP14 DUSP7 EGR1 EMP3 EPHB2 ETS2
EZR F3 FHL2 FLRT2 FOSL1 GADD45A GLIPR1 GLUL H1-2 H2AC6 H2BC12 H2BC12L H2BC5 H2BC6 H2BC7 H2BC9 HBEGF HMOX1 HNRNPH1 HSPA4L HSPB8 IGL IL18 JCHAIN KCTD12
KCTD5 KLHL21 KLK10 KRT17 LAMC2 LOC100286895 LRRFIP1 MAFF MATN2 MIR22HG MMP9 MOK MT1E MT1F MT1G MT1H MT1M OXSR1 PEA15 PMAIP1 PODXL POLR1G PRSS21 RGS2 RHOB
RIOK3 RND3 S100A2 S100A8 SDC2 SERPINB2 SERPINB5 SLC30A1 SLC39A8 SLC43A3 SNAI2 SORD TAGLN THBS1 TMEM158 TPM1 UAP1 XK ZBTB18 ZNF652 ZW10

Down-regulated or lower (90):
- C3 (complement C3)
- HMGA2 (high mobility group AT-hook 2)
- PRDX2 (peroxiredoxin 2)
- HOXA5 (homeobox A5)
- UCHL1 (ubiquitin C-terminal hydrolase L1)
- VCAN (versican)
- XIST (X inactive specific transcript)
- INPP5F (inositol polyphosphate-5-phosphatase F)
- NEDD9 (neural precursor cell expressed, developmentally down-regulated 9)
- ERGIC3 (ERGIC and golgi 3)
- CA12 (carbonic anhydrase 12)
- COL6A3 (collagen type VI alpha 3 chain)
- UBE2A (ubiquitin conjugating enzyme E2 A)
- RPN2 (ribophorin II)
- USP13 (ubiquitin specific peptidase 13)
- WNT5A (Wnt family member 5A)
- ETV1 (ETS variant transcription factor 1)
- MARCKSL1 (MARCKS like 1)
- CD58 (CD58 molecule)
- DDX17 (DEAD-box helicase 17)
- MDH1 (malate dehydrogenase 1)
- EEF1A2 (eukaryotic translation elongation factor 1 alpha 2)
- AKR1C1 (aldo-keto reductase family 1 member C1)
- H4C3 (H4 clustered histone 3)
- NID2 (nidogen 2)
- JAM3 (junctional adhesion molecule 3)
- SCAND1 (SCAN domain containing 1)
- ERBB3 (erb-b2 receptor tyrosine kinase 3)
- POSTN (periostin)
- DIP2C (DIP2 acetate--CoA ligase C (putative))
- CAPN3 (calpain 3)
- MELK (maternal embryonic leucine zipper kinase)
- TM4SF1 (transmembrane 4 L six family member 1)
- COL3A1 (collagen type III alpha 1 chain)
- GALNT12 (polypeptide N-acetylgalactosaminyltransferase 12)
- IGSF3 (immunoglobulin superfamily member 3)
- COL9A3 (collagen type IX alpha 3 chain)
- COL5A2 (collagen type V alpha 2 chain)
- MAST4 (microtubule associated serine/threonine kinase family member 4)
- CD36 (CD36 molecule (CD36 blood group))
- GLRX (glutaredoxin)
- STAT1 (signal transducer and activator of transcription 1)
- ZCCHC24 (zinc finger CCHC-type containing 24)
- TOP2A (DNA topoisomerase II alpha)
- UBE2C (ubiquitin conjugating enzyme E2 C)
- KCNS3 (potassium voltage-gated channel modifier subfamily S member 3)
- LAPTM4B (lysosomal protein transmembrane 4 beta)
- CCNB1 (cyclin B1)
- PGM1 (phosphoglucomutase 1)
- ATP5MC2 (ATP synthase membrane subunit c locus 2)
- AKR1B10 (aldo-keto reductase family 1 member B10)
- SLC24A3 (solute carrier family 24 member 3)
- TPD52L1 (TPD52 like 1)
- ALDOA (aldolase, fructose-bisphosphate A)
- NES (nestin)
- TRIB2 (tribbles pseudokinase 2)
- HAPLN1 (hyaluronan and proteoglycan link protein 1)
- AKR1C3 (aldo-keto reductase family 1 member C3)
- GPD1L (glycerol-3-phosphate dehydrogenase 1 like)
- TMEM135 (transmembrane protein 135)
- THBS2 (thrombospondin 2)
- PLIN2 (perilipin 2)
- ALDH3A1 (aldehyde dehydrogenase 3 family member A1)
- SFTPB (surfactant protein B)
- IDH1 (isocitrate dehydrogenase (NADP(+)) 1)
- TNFAIP6 (TNF alpha induced protein 6)
- DAG1 (dystroglycan 1)
- ATXN1 (ataxin 1)
- PLPP2 (phospholipid phosphatase 2)
- LAMB1 (laminin subunit beta 1)
- SCD (stearoyl-CoA desaturase)
- NQO1 (NAD(P)H quinone dehydrogenase 1)
- UGP2 (UDP-glucose pyrophosphorylase 2)
- MAGED1 (MAGE family member D1)
- MLLT11 (MLLT11 transcription factor 7 cofactor)
- SPARC (secreted protein acidic and cysteine rich)
- CDK1 (cyclin dependent kinase 1)
- SPTSSA (serine palmitoyltransferase small subunit A)
- FGG (fibrinogen gamma chain)
- PLAT (plasminogen activator, tissue type)
- UCP2 (uncoupling protein 2)
- AKR1C2 (aldo-keto reductase family 1 member C2)
- PPIC (peptidylprolyl isomerase C)
- COL1A1 (collagen type I alpha 1 chain)
- LGALS3BP (galectin 3 binding protein)
- WWTR1 (WW domain containing transcription regulator 1)
- CAMK2G (calcium/calmodulin dependent protein kinase II gamma)
- PXDN (peroxidasin)
- SLC2A3 (solute carrier family 2 member 3)
- ALDH1A1 (aldehyde dehydrogenase 1 family member A1)
